FOXP1 Up-Regulated Genes In Human Neural Cells GSE62718
Mus musculus, Enrichr library HDSigDB Mouse 2021

Study: GSE62718
Set type: gene signatures collected for Huntington's disease research
Resource: https://www.hdinhd.org/

Genes (484):
Abcb9, Abr, Acsl4, Actr3b, Adamts15, Adamts18, Adamts4, Adamts9, Adamtsl1, Adcyap1r1, Adgrg6, Adgrl4, Adra1a, Adra1b, Afap1l2, Ahnak, Ahnak2, Ak4, Akap12, Alcam, Ambn, Ank3, Ankrd1, Anpep, Antxr2,
Ap1s3, Apln, Aplnr, Aqp1, Arap3, Arhgap20, Arhgap26, Arl4c, Arrb1, Asb2, Asic4, Asxl3, Atp10b, Atp2b4, B3gnt2, B4galt5, Bace2, Bach2, Bag3, Basp1, Bin1, Bmyc, Bnc2, Btg1, Bzw2,
C1ql2, C1ql4, C2cd2, Cacna1a, Camk2n1, Camk4, Camkv, Capn6, Cbln1, Ccdc80, Ccnd1, Cd274, Cd34, Cd68, Cd86, Cdh6, Ceacam2, Cebpb, Celf3, Cemip2, Cfap45, Chrdl1, Chrna9, Chst1, Chst2,
Clcf1, Cldn1, Cldn4, Clec18a, Clmp, Clstn2, Cmtm7, Cnih3, Cnr1, Cntn1, Cntn2, Cntn6, Col1a2, Col22a1, Col24a1, Col7a1, Coq8a, Coro2b, Cpa4, Cplx2, Cpxm2, Crabp2, Creb3l1, Crh, Crybg1,
Csmd2, Cspg4, Ctnnal1, Cxcl14, Cxcr4, Cyb5r2, Cyp1b1, Cysltr2, Dab2, Dact1, Dapl1, Dcbld2, Ddit4l, Ddn, Dennd2a, Dgkd, Dhh, Dlk1, Dnah11, Dner, Dnmt3b, Dock5, Dpf3, Dpp4, Drp2,
Dsg2, Dusp10, Dusp23, Dusp5, E2f8, Ece1, Ecm1, Ecscr, Edn3, Egf, Egflam, Ehbp1, Elk3, Elovl6, Emilin2, Enc1, Enox1, Epas1, Epb41l2, Epb41l4b, Espn, Esyt3, Etnk2, Fam43a, Fblim1,
Fbxo10, Fbxo32, Fcrl6, Fermt1, Fgf5, Fhdc1, Fhl2, Fmn1, Fosl1, Fosl2, Foxe1, Foxp1, Foxs1, Frmd4a, Frmpd3, Gab3, Gabbr1, Gabra4, Galnt15, Galnt6, Gap43, Gata6, Gbe1, Gch1, Gdf5,
Gem, Gfra1, Gjb2, Gpat3, Gpr158, Gpr50, Gprc5a, Grhl3, Grk3, Hap1, Has3, Hbegf, Hes2, Hif1a, Hivep3, Hk2, Hmcn2, Hmga2, Homer2, Hoxb2, Hpcal1, Hs6st2, Igfbp3, Igfbp5, Il11,
Inpp5d, Insyn2a, Iqsec2, Iqsec3, Irx3, Islr2, Itga3, Itga5, Itk, Jph1, Kcna3, Kcne4, Kcnj12, Kcnj16, Kcnma1, Kcnn4, Kcnq3, Kdr, Kifap3, Kifc3, Kirrel3, Krt18, Krt80, Lct, Ldb2,
Lfng, Lgi2, Lgr6, Lif, Lin28a, Lmna, Lnx1, Lox, Loxl1, Loxl4, Lpin1, Lrp8, Lrrc15, Lrrn4cl, Lsp1, Lypd6b, Malt1, Mamld1, Mapkapk3, Marchf4, Matn3, Mbp, Mchr1, Mctp2, Me3,
Mef2c, Meltf, Met, Mfap5, Mgst1, Mical2, Mid1, Mllt11, Mmp15, Mrap2, Mreg, Mt3, Mybpc1, Mycl, Myh15, Myl12b, Myo1b, Nabp1, Ncam1, Ndrg1, Nectin1, Nedd4, Nfasc, Ngfr, Nhsl2,
Niban1, Niban2, Noct, Nos1, Nos1ap, Npc1l1, Nps, Nptxr, Nr3c1, Nrgn, Nrp1, Nsg1, Nt5dc3, Nt5e, Ntrk2, Ntsr1, Oaf, Ogdh, Ogdhl, Ogfrl1, Olfml2b, Olfml3, Osbp2, Osbpl3, P4ha2,
Padi2, Padi3, Pak3, Pak6, Papss2, Paqr3, Paqr9, Pax8, Pcdh1, Pcdh19, Pcdhgc5, Pck1, Pcp4, Pcsk6, Pde1c, Pde8b, Pdgfb, Pdk1, Pdp1, Pdpn, Pdzd7, Perp, Pfkp, Pgbd5, Phldb2,
Pirt, Pitpnm2, Pitpnm3, Pkib, Pla2g4a, Pla2g7, Plau, Plaur, Plb1, Plcb2, Plcl1, Plekha6, Plekhg5, Pls1, Pnp, Polq, Pou2f3, Pou3f1, Ppargc1a, Prelid2, Prkcb, Prkcd, Prkce, Prph, Ptchd1,
Ptges, Ptgs2, Pthlh, Ptk2, Ptprn, Pxn, Rab3b, Rad51d, Rai14, Rapgef5, Rasd2, Rasef, Rasgrp1, Rassf8, Rcan2, Rffl, Rgmb, Rgs16, Rgs4, Rgs5, Rgs8, Rhou, Rin1, Ripor2, Rnf112,
Rnf128, Rnf152, Rps6ka1, Rrad, S100a10, S100a16, S100a3, S100a4, S100a6, Sack1g, Sbspon, Scg2, Scube1, Sdc1, Sel1l3, Selenoi, Sema7a, Serpinb8, Serpine1, Sez6, Sfn, Sh2b3, Sh3pxd2a, Sh3rf2, Slc1a1,
Slc2a1, Slc31a2, Slc35e4, Slc35f2, Slc7a1, Slc7a5, Slc8a1, Slc9a9, Slfn5, Smagp, Smox, Smtn, Snai2, Sncb, Sox13, Sox3, Sp140, Spns2, Spp1, Spsb1, Srpx, St6gal1, St8sia2, Stard8, Stc1,
Stc2, Steap3, Stra6, Stxbp5l, Sulf2, Synj2, Synpo2l, Syt6, Sytl3, Tagln2, Tagln3, Tceal9, Tenm2, Tesl2, Tgfbi, Tgm2, Th, Thrb, Tiam1, Tie1, Timp3, Tmcc3, Tmeff2, Tmem132e, Tmem200a,
Tmem229b, Tmem51, Tmtc1, Tnc, Tnfaip2, Tnfaip8l3, Tnfrsf25, Tnfsf4, Tns1, Tns2, Togaram2, Tox2, Trabd2b, Traf1, Trh, Trib1, Tspan13, Tuba8, Twf2, Usp53, Vash2, Vegfc, Vgf, Vipr1, Vsig8,
Vsnl1, Vstm2l, Vwa3b, Vxn, Wnk4, Wnt7b, Xylb, Zbtb7c, Zdhhc13
